Organism: Homo sapiens
Source: CM4AI KOLF21J CRISPRi Gene Perturbation Atlas, Harmonizome

Up-regulated genes (265):
A3GALT2, ABCC11, ABO, ABTB1, ACER1, ADAMTSL5, ADAT3, ADGB, ADGRL3, ADH6, ADRA1D, AK8, AKAP3, AKR7L, AMBP, AMDHD1, ANKRD61, ANXA2R, APOL6, ARHGAP36, ARHGEF12, ARL5C, AVP, BAZ2A, BFSP2,
BMP8B, BPIFC, BRWD1, BSG, BTBD3, BTN1A1, C11orf87, C1orf162, C8orf89, CA5B, CAMK2B, CANT1, CATSPERQ, CCDC17, CCDC62, CCNA2, CD177, CD48, CD5, CDHR4, CDRT4, CEACAM20, CEP152, CFAP126, CFAP45,
CFAP65, CFAP97, CFAP99, CGNL1, CHD9NB, CHRNA10, CLCC1, CMPK2, CNGB1, CNIH3, COL8A1, CORIN, COX7B2, COX8C, CRB1, CTTNBP2, CX3CL1, CYP2A6, CYP2J2, CYSRT1, DCUN1D3, DDX6, DENND6B, DQX1, DRC10,
DSG3, EDDM3B, EIF4ENIF1, ELL2, ENPP3, ERFL, ETV7, FAM167A, FAM186A, FAM24B, FAM81B, FGD6, FMOD, FNDC11, FNDC3B, FOXN4, GABRR3, GBX2, GJD2, GNAT2, GPR4, GPR78, GTF2I, GZMM, HBG2,
HBZ, HELT, HLA-E, HMBOX1, HOGA1, IDUA, IGIP, IQCM, IRGQ, ITGA8, ITIH2, JADE3, KANK2, KCNE2, KCNK15, KCNN3, KLF5, KLK14, LBHD1, LCN15, LCP1, LDB2, LGALS14, LNPK, LOC102724877,
LOC114841035, LOC122526780, LOXL4, LRP4, LRRC7, LY6G6C, MAFA, MAMDC4, MC1R, MEIG1, MEOX1, METTL8, MINAR2, MLC1, MOG, MORC4, MPO, MSMP, MTNR1B, MUC4, MUSTN1, MYADML2, MYO1A, MYO5B, MYORG,
NBPF20, NDRG1, NPNT, NTF4, NUTM1, NWD1, NYX, OCM, OCSTAMP, OLIG1, OPTC, OR10A6, OR2L2, OR9Q1, P2RY14, PAQR6, PATE2, PAX5, PBOV1, PCCB, PCDHB12, PCDHGA11, PDE11A, PDF, PGAM4,
PI16, PKP1, PLAC1, PLET1, PMP2, PRDM6, PRMT2IP, PRR4, PRSS36, PRTG, PTGER3, PTH, PTPRQ, PVALEF, RAG1, ROPN1L, RPP21, RPP25, RUNDC3A, RUSC1, SAPCD1, SAXO4, SAXO5, SCN3B, SCNN1G,
SDHAF1, SDR9C7, SERPINB4, SFRP4, SFTPB, SH2D6, SHC4, SHTN1, SIDT1, SIPA1, SIRPB1, SIX1, SLC17A1, SLC28A1, SLC35G2, SLC37A2, SLC46A3, SLC5A8, SLC5A9, SLC6A13, SLCO1B1, SMR3B, SNRNP35, SNX6, SPATS1,
SPDYE2B, SPG7, SSR1, STRC, SULT1A4, SYNGR4, SYT15, TAFA1, TBC1D3F, TBCE, TCN1, TCP11L2, TFIP11, THEMIS, TLE6, TM4SF1, TM9SF4, TMEM213, TMEM236, TMEM40, TMPPE, TMPRSS3, TP53TG5, TRAF3IP3, TRPC7,
VMA12, WDR89, WNT4, XCL1, YPEL2, ZBTB16, ZBTB42, ZNF185, ZNF250, ZNF337, ZNF507, ZNF705D, ZNF835, ZRANB1, ZSCAN16

Silenced gene: NEURL2
